Gene set: CPC015 NPC 24H-ezetimibe-10.0
Species: Homo sapiens
Database: Enrichr library LINCS L1000 Chem Pert
Set type: genes differentially expressed after treatment with a drug or compound
Resource: https://clue.io/

Up-regulated or higher (37):
B3GNT3 AAGAB FBLN2 BEX4 IL16 CD4 APOBEC3A EXT1 WSB1 DCTD FOXM1 CYP1A2 ANKRA2 ERG28 DUSP7 CDK1 MBNL1 CLTA WWC2 HMX1 MTMR7 NCAPD2 BNIP3 CIZ1 MEIS3P1
ESR1 NBR1 GNG5 ASCL1 NOP14-AS1 ACAA2 ADAP1 BBS4 APOBEC3B RFX1 DENND2D AHCYL2

Down-regulated or lower (17):
- ZNF821 (zinc finger protein 821)
- DNAH17 (dynein axonemal heavy chain 17)
- CREB1 (cAMP responsive element binding protein 1)
- ALPK3 (alpha kinase 3)
- ARHGAP25 (Rho GTPase activating protein 25)
- AVEN (apoptosis and caspase activation inhibitor)
- CALM1 (calmodulin 1)
- CCDC25 (coiled-coil domain containing 25)
- PMS2P3 (PMS1 homolog 2, mismatch repair system component pseudogene 3)
- ACSBG1 (acyl-CoA synthetase bubblegum family member 1)
- GRM2 (glutamate metabotropic receptor 2)
- NR3C1 (nuclear receptor subfamily 3 group C member 1)
- ZNF83 (zinc finger protein 83)
- LSR (lipolysis stimulated lipoprotein receptor)
- MTCL1 (microtubule crosslinking factor 1)
- KEAP1 (kelch like ECH associated protein 1)
- FUBP1 (far upstream element binding protein 1)
